# TL-AA09

Organism: Homo sapiens
Source: Enrichr library LINCS L1000 Chem Pert Consensus Sigs
Set type: genes differentially expressed after treatment with a drug or compound
Resource: https://maayanlab.cloud/sigcom-lincs/#/Download

Up-regulated or higher (247):
A2M, ACSL5, ACTL6A, AGR2, AHSA1, AKT1, ALDH1A1, ALDH3A1, ALDOA, AMD1, ANOS1, ANP32E, ANXA3, AQP3, ASF1B, ASPN, ATAD2, ATP2C2, ATP9A, B4GAT1, BAALC, BCL7A, BCLAF1, BMPR1A, BPI,
BRIP1, C1R, C1S, C5, C7, CAMP, CASP10, CBFB, CCNA2, CCNE2, CCT5, CD34, CD38, CDC25A, CDC45, CDC6, CDCA4, CDH19, CDK2AP1, CDT1, CEACAM6, CEACAM8, CENPU, CERS2, CHAF1A,
CHRNA5, CKAP4, CLIC4, CRISP3, CSE1L, CSGALNACT1, CYB561, CYC1, CYFIP1, CYP24A1, DCBLD2, DIO2, DONSON, DPYSL3, DTL, DUT, E2F2, ECPAS, EDNRA, ELANE, ELOVL5, EMILIN1, EMP3, ENDOD1, EPHA3,
ESRP1, ESRP2, EZH2, FABP7, FANCA, FEN1, FERMT2, FOXA1, FOXC1, FOXF1, FXYD3, GABPB1, GALNT12, GALNT7, GEMIN4, GINS2, GINS3, GLO1, GMPS, GNAS, GOLM1, GPI, GRIA2, GSAP, GUCY1A1,
GUCY1B1, GZMB, HACD1, HACD3, HBB, HLA-DQA1, HNRNPA3, HNRNPAB, HNRNPD, HOPX, HPGD, HSP90AA1, ICAM1, IFRD2, IMPA2, JADE2, KANK1, KANK2, KLHL23, KLK11, KPNA3, KRT13, KYNU, LAMA4, LCN2,
LMNB2, LRIG1, MALL, MAP7, MATN2, MAZ, MCM10, MCM2, MCM3, MCM4, MCM5, MCM6, MDFIC, MEIS2, MKI67, MOXD1, MPC2, MSLN, MSMB, MTHFD1, MUC16, MUC5B, MYBL2, NCAPG2, NES,
NFATC3, NIP7, NME4, NNT, NPR3, NR2F1, NUP155, NUP160, NUP205, NUTF2, ORC1, OTULINL, P2RY14, PACSIN3, PAFAH1B1, PBK, PCLAF, PCOLCE2, PCSK1, PDE3B, PDE4D, PDS5A, PGC, PITX1, PLN,
PLOD2, PLPP3, PLTP, PMP2, PNMA1, POLA1, POLE2, PRKD3, PRMT1, PSIP1, PTBP1, PTMS, PTPRZ1, PUF60, RAD51, RANBP1, RBM14, RPIA, RRM2, S100A7, S100P, SERPINB3, SERPINB4, SERPINH1, SF3B3,
SLC15A2, SLC19A1, SLC1A3, SLC27A2, SLC2A4RG, SLC4A4, SLC5A6, SLCO1B3, SLCO4A1, SMAGP, SMC1A, SMC2, SORBS3, SPATS2L, SRSF1, SRSF7, STEAP4, STT3A, SUB1, SYNE2, SYNM, TACSTD2, TARP, TASOR, TCIM,
TESC, TF, TFDP1, TFF1, TGM2, THAP11, TMEM268, TPD52, TPM4, TRIP13, TSEN2, TSPAN8, TUBB, TYMS, UNG, USP1, VANGL1, VBP1, VSIG4, WDR76, WWTR1, ZDHHC6

Down-regulated or lower (239):
BRD4 YPEL5 SERPINA1 LSM5 TMT1A BST2 CCN2 TPP1 NOTCH1 TAX1BP1 PSAP HECA DDIT3 CDH1 ADA2 FN1 APBB2 G0S2 PEG10 THBD RAB29 CDKN1A PAPSS2 SCNN1A SGCE
CA2 RAB11FIP1 CCR7 ABCG1 FADS3 IL1B UBE2B OXTR SH3BP5 ZMAT3 ASS1 HMGCR CLEC7A RPS27L SEMA6A JAG1 GJA1 LY96 RPS26 EXT1 TP53I3 TUFT1 HMGCS1 ARMCX2 PLEKHM1
ZFP36L1 IER5 IGF1R MAFB MAOB BCL10 EZR INHBA PIK3IP1 PDCD4 IFI27 IDI1 WBP1L SC5D TBPL1 ZNF331 PDGFC ZNF277 TNFRSF11B MPC1 PRSS3 PELI1 ZNF430 NAP1L3 CD55
IL7R SESN1 CHST15 PBX3 CITED2 MAP1LC3B DEPP1 NCF2 MSMO1 BTG2 CD9 FAM117A ERBB4 GAS6 VDR CIB1 KRT14 SERPINE2 NEU1 TST DNAJB9 SELP SORL1 SAT1 PIK3CD
TSPYL5 TIPARP SCGB1D2 BIRC3 FAS PLAAT3 DDAH1 PDK4 LDOC1 GADD45A PTGS2 SCGB2A2 CDK7 MDM2 CCNG2 ARHGAP29 UCP2 PLXNB2 RIOK3 PLCB4 TRIM22 CASP1 CCN1 CEMIP PCCA
TNFRSF10B TRPS1 TLR4 ANGPTL2 IGFBP2 IGFBP5 BAX MFAP3L CRK LEFTY1 VAMP1 NMRK1 HAL ZNF185 MME GSPT2 ZFPM2 CDC20 PYCARD BEX4 PIP VTCN1 SLC35E3 TEK GPRC5B
PLK2 TNFSF4 JARID2 SIGLEC15 TXNIP LBH TGFA DGKA TCF7 LY75 FDXR REG1A PF4 RRAGC IER3 RALGDS BTG1 JUP SERINC1 TNFAIP3 DHRS2 CYFIP2 DUSP5 ADIRF INHBB
FABP4 CTSZ MOSPD1 BDH2 HSD17B7 TIGAR APOLD1 LMCD1 MFGE8 MAT2A TCF7L1 NGRN HTATIP2 AREG TOB1 HBP1 IFIT1 KLHL3 MICAL2 RIPOR2 ATOX1 GTF2B UCHL3 STX12 IKZF1
SLC46A3 STC2 ANKRA2 DYRK3 ZBTB18 RSRP1 LRRC8D NAGK ZNF91 NBPF10 DDIT4 GDF15 CX3CR1 DNAJB4 THBS2 GLRX CHAC1 ABAT MVP SLC38A1 BLNK STAR ARL4A DNAJB2 DDB2
SGK1 EHD3 CPA3 SH3BGRL3 ADAMTS1 RECK ISG15 HEPH WDR19 MKNK2 CCNH GREM1 RABGGTB SULF1
